Organism: Homo sapiens
Source: Harmonizome dataset Tahoe Therapeutics Tahoe 100M Perturbation Atlas
Set type: drug perturbation
Association: gene-drug perturbation associations by differential expression of gene following drug perturbation
Measurement: gene expression by RNA-seq

Increased expression (100):
PDE4D, PDE4B, TMSB4X, EEF1A1, SOX6, ZNF292, PDGFC, HDAC9, RTN4, DSCAM, JMJD1C, NAMPT, ZFAND3, PPP2R2A, ZEB1, NCKAP1, PPP3CA, GSK3B, KDM3A, CCNL1, EFNA5, EIF4A2, ZNF608, CAMTA1, ITGB1,
CDC73, FLNB, KDM6A, KMT2E, PGK1, SMYD3, PICALM, TGFBR3, TBL1XR1, SSBP2, SQSTM1, IMMP2L, ADAM9, CNOT6L, SAMD4A, CASC3, HIVEP2, YAP1, SLMAP, BTAF1, FHIT, ARID2, ANK2, IGF1R, MKLN1,
EML4, DYRK1A, QKI, ELOVL5, NUP58, DENND4A, NBAS, GLS2, MED13L, FAR1, EZR, FXR1, CD55, EPS8, UBE2D3, BTBD9, PUM1, TMEM65, TNKS, CTNNB1, MAST2, DHX15, RAB27B, TTC28, CTNNA1,
ECT2, BCLAF1, PTBP2, PYGB, RYBP, CRY1, TFG, RBM33, CTNND1, BRWD1, ADAM10, ARID1B, PUM2, VMP1, SMG1, ZNF644, USP3, USP9X, STRN3, RPL3, FAM13A, SFPQ, ACTR3, UBR5, MEF2A

Decreased expression (100):
- GAPDH (glyceraldehyde-3-phosphate dehydrogenase)
- PTMA (prothymosin alpha)
- HSP90B1 (heat shock protein 90 beta family member 1)
- PKM (pyruvate kinase M1/2)
- RPS6 (ribosomal protein S6)
- ACTG1 (actin gamma 1)
- RPL35A (ribosomal protein L35a)
- RPS8 (ribosomal protein S8)
- PABPC1 (poly(A) binding protein cytoplasmic 1)
- PFN1 (profilin 1)
- RBMS3 (RNA binding motif single stranded interacting protein 3)
- S100A6 (S100 calcium binding protein A6)
- CITED2 (Cbp/p300 interacting transactivator with ED-rich tail 2)
- TPT1 (tumor protein, translationally-controlled 1)
- POTEF (POTE ankyrin domain family member F)
- FOXP1 (forkhead box P1)
- RPLP1 (ribosomal protein lateral stalk subunit P1)
- HSPB1 (heat shock protein family B (small) member 1)
- EEF2 (eukaryotic translation elongation factor 2)
- RPS19 (ribosomal protein S19)
- FTL (ferritin light chain)
- RPL8 (ribosomal protein L8)
- HSPD1 (heat shock protein family D (Hsp60) member 1)
- RPL19 (ribosomal protein L19)
- RPL12 (ribosomal protein L12)
- SCD (stearoyl-CoA desaturase)
- CCND1 (cyclin D1)
- MT2A (metallothionein 2A)
- RPL34 (ribosomal protein L34)
- PRDX2 (peroxiredoxin 2)
- BMP10 (bone morphogenetic protein 10)
- CPED1 (cadherin like and PC-esterase domain containing 1)
- RPL36 (ribosomal protein L36)
- RPL31 (ribosomal protein L31)
- RPL32 (ribosomal protein L32)
- RPL23 (ribosomal protein L23)
- RPS13 (ribosomal protein S13)
- RPL28 (ribosomal protein L28)
- TPM4 (tropomyosin 4)
- RPLP2 (ribosomal protein lateral stalk subunit P2)
- RPS3 (ribosomal protein S3)
- B2M (beta-2-microglobulin)
- HMGA1 (high mobility group AT-hook 1)
- RPLP0 (ribosomal protein lateral stalk subunit P0)
- RACK1 (receptor for activated C kinase 1)
- HSP90AA1 (heat shock protein 90 alpha family class A member 1)
- RPL7A (ribosomal protein L7a)
- DLG1 (discs large MAGUK scaffold protein 1)
- RPL26 (ribosomal protein L26)
- P4HB (prolyl 4-hydroxylase subunit beta)
- HSPA5 (heat shock protein family A (Hsp70) member 5)
- S100A9 (S100 calcium binding protein A9)
- RPL9 (ribosomal protein L9)
- LOC102724023 (glutamine amidotransferase class 1 domain containing 3B)
- GNAS (GNAS complex locus)
- RPL11 (ribosomal protein L11)
- EGFR (epidermal growth factor receptor)
- RPS23 (ribosomal protein S23)
- NUCKS1 (nuclear casein kinase and cyclin dependent kinase substrate 1)
- RPS25 (ribosomal protein S25)
- LDHA (lactate dehydrogenase A)
- SHC1 (SHC adaptor protein 1)
- RPS11 (ribosomal protein S11)
- RPS29 (ribosomal protein S29)
- S100A4 (S100 calcium binding protein A4)
- ARL4C (ARF like GTPase 4C)
- RPL13A (ribosomal protein L13a)
- RPL27A (ribosomal protein L27a)
- PDIA3 (protein disulfide isomerase family A member 3)
- RPS14 (ribosomal protein S14)
- DUSP6 (dual specificity phosphatase 6)
- RPS5 (ribosomal protein S5)
- DPYD (dihydropyrimidine dehydrogenase)
- S100A10 (S100 calcium binding protein A10)
- RPS27 (ribosomal protein S27)
- AHNAK (AHNAK nucleoprotein)
- BPTF (bromodomain PHD finger transcription factor)
- RPS2 (ribosomal protein S2)
- RPS17 (ribosomal protein S17)
- EIF5B (eukaryotic translation initiation factor 5B)
- RPL37A (ribosomal protein L37a)
- RPS16 (ribosomal protein S16)
- HSP90AB1 (heat shock protein 90 alpha family class B member 1)
- CYB5B (cytochrome b5 type B)
- VDAC1 (voltage dependent anion channel 1)
- CALR (calreticulin)
- TMSB10 (thymosin beta 10)
- KHDRBS1 (KH RNA binding domain containing, signal transduction associated 1)
- MINDY2 (MINDY lysine 48 deubiquitinase 2)
- RPS21 (ribosomal protein S21)
- TOP2A (DNA topoisomerase II alpha)
- TPI1 (triosephosphate isomerase 1)
- ENOX1 (ecto-NOX disulfide-thiol exchanger 1)
- RPS27A (ribosomal protein S27a)
- PPDPF (pancreatic progenitor cell differentiation and proliferation factor)
- TTC3 (tetratricopeptide repeat domain 3)
- RPS12 (ribosomal protein S12)
- GLI3 (GLI family zinc finger 3)
- SMC4 (structural maintenance of chromosomes 4)
- RRBP1 (ribosome binding protein 1)

Gene set: Penfluridol_SNU-1
Penfluridol perturbation in SNU-1 cell line (Tahoe Therapeutics)
